# Sodium Salicylate_NCI-H1792

Organism: Homo sapiens
Source: Harmonizome dataset Tahoe Therapeutics Tahoe 100M Perturbation Atlas
Set type: drug perturbation
Association: gene-drug perturbation associations by differential expression of gene following drug perturbation
Measurement: gene expression by RNA-seq

Sodium Salicylate perturbation in NCI-H1792 cell line (Tahoe Therapeutics)

Increased expression (100):
SDK1, GRB10, SMAD3, ABTB2, HIVEP2, GPRC5A, PCBP2, HSP90B1, MAP4K4, ABL2, TGM2, NAV2, KDM2A, ZSWIM6, FNDC3B, SOD2, RICTOR, SERPINE1, UBR5, AGAP1, MYC, TBC1D8, PDLIM5, PPFIBP1, AADAC,
FHIP1A, GFPT2, ERO1A, NEDD4L, EXT1, LHFPL2, SPAG9, NDRG1, INTS6, P4HB, ATXN1, TRIO, LOXL2, ELL2, ARIH1, PTK2, MYH9, APLP2, EFNA5, NTN4, RUNX1, RBPJ, HELZ, WAC, SIK3,
RAB1A, RARB, EEF2, SLC4A7, PABPC1, RBM39, VEGFA, GLS2, EPS8, HNRNPA1, WLS, NFAT5, ANXA2, MARCKS, MED13, ECE1, ZNF638, PKM, DTNA, TGFB1, DOCK5, RAP1B, PLOD2, ADD3, BIRC3,
SIPA1L1, PDK3, YBX1, UBE2E2, MYO10, ASPH, AKAP13, PIAS2, MBNL1, FAM107B, GALNT18, LAMC1, FAM13A, PARD3, ADAMTS14, RCOR1, HILPDA, KTN1, MACF1, HMGA2, HSP90AB1, EZR, PARP8, PMEPA1, FAM20C

Decreased expression (100):
PDE4D, TMSB10, NAMPT, OSMR, FN1, RAB27B, ZMYND8, DPYD, LOX, TFPI2, CDH13, VIM, CSGALNACT1, NRG1, HIF1A, ENO1, TIMP1, TPT1, IFI6, GPC6, SYT1, PTGIS, ETV6, GCC2, PAPPA,
EXOC4, CD55, ZBTB20, NPC1, CYP1B1, ABCA6, S100A6, NAV3, TM4SF1, KCNQ5, PSD3, MYO9A, MECOM, PID1, CDCP1, PTGS2, RALA, ZNF804A, MAML3, SERPINE2, PTPRK, HEG1, RPL37A, PLEKHA5, GRIK5,
ANTXR2, ANK3, CLMP, MON2, B2M, RPS19, PGK1, PRSS23, RPL36, DST, NLRP1, IGFBP3, MSRB3, HDLBP, COL12A1, EIF1, ATG7, ABCA1, LTBP1, ALDH1A3, ENO2, TMTC1, HLA-B, PTPRR, TAS2R14,
CACNA2D1, EHBP1, DCN, ITGA2, ATRX, BMAL2, TTC3, ATM, CEMIP, FAM114A1, PCNX4, RPL34, STXBP5, ADAM28, WSB1, IFITM3, AOPEP, TIMP3, TGFBR2, IFI16, LRRC49, PTPRF, ENOSF1, DDX60L, RPL37
